ccnd1 18413728 imr neuroblastoma lof human gpl570 gse8866
Homo sapiens, Enrichr library TF-LOF Expression from GEO

Study: GSE8866
Set type: genes differentially expressed after knockdown, knockout, mutation or overexpression of the named gene
Resource: http://www.ncbi.nlm.nih.gov/geo/

Up-regulated or higher (809):
KLHDC1, CACFD1, PGAP4, PURG, TAX1BP1, BKGD, IL22RA2, TNPO1, LOC158402, USP11, GATAD1, FRMD4A, BNIP3L, LOC100130360, USP30, LOC100505964, MSMO1, BDH2, ERCC6L2-AS1, ZNF599, IDI1, REEP5, CARMIL1, PPARA, 5031439G07RIK,
RGS2, EHD2, SRGAP1, CRMP1, THSD7A, TNKS, FLRT3, SLC6A15, PON2, MIR22HG, NUCB2, GPR83, SEC14L1, ENPP2, AMACR, RYR2, DESI2, RASL11B, ULBP2, PRUNE2, ZNF667, CCN4, CBX4, TVP23B, JAZF1,
IFFO2, KCNIP4, MAB21L2, SAP18, NOP53, KDM6B, SHANK2, GDE1, SGCB, ZSWIM3, CLDN12, KCNJ12, NRXN1, MFSD11, SLITRK6, GARNL3, GLIS3, TMC7, CPEB3, IFFO1, HOTAIR, WFS1, KIF5C, EIF5A2, SATB1,
SLC40A1, KCNC2, MICU3, LOC100506047, MOSPD2, ZNF497, H3C6, IGDCC3, IVD, SLAMF9, RAI1, SYT4, NRP2, RAC2, DDAH1, RRP12, LPCAT4, NAP1L1, SLC18A2, TUBGCP4, MGAT4B, CBFB, INTU, TMEM164, BORCS7,
CNTN6, PCDHB10, STAT4, DYNC1I1, GPR173, PLEKHA1, ZBTB5, UBE2QL1, HTR3A, SLC44A5, STC1, PAPOLA, SLC25A53, CACNA1B, PLGLB1, XK, DNAJC5G, MAP2K4, CARS1, HLA-C, KIF15, ROPN1L, GASK1B, PTGER1, SIK2,
ATP1A1, APBB2, CDH5, EIF2B1, TAB3, DKK3, RBMS1, NAA35, TCAF1, B4GALT6, PCDH17, SCML4, ARHGEF9, MYT1, LGALS3BP, CERK, ACKR2, CREBRF, H3C10, LOC728226, ABCA1, SIN3B, LMCD1, NEO1, GSDME,
BPIFA4P, ANK2, DDR1, CFL2, BRWD1, XPO5, PCOLCE2, TMEM108, FAM174A, LOC100506123, GCH1, ACSL3, LOC100506798, PGD, CELF4, G3BP2, RGS16, FLNC, CCSER1, CALM2, NHLRC3, MEGF9, PPM1L, NETO2, DST,
FAM163A, KLF11, LOC100288985, SPCS2, LOC284336, C7, LYSMD2, RAB6A, TP53INP1, RPL27A, NBPF10, MAGED1, FADS3, ADGRL1, GRIA2, GRID1, ATP6V1G1, MSI2, REEP1, BPNT2, PLD5, LINC02915, STMN2, ST8SIA2, S100B,
H2BC21, MARVELD3, SMIM7, ARMCX1, SLC25A36, LDLRAD4, CRAMP1, BCAN, ATP10A, NUDT18, TMEM64, LACTB, TMOD1, TTC8, FAM168A, PIK3R3, ARMC9, SAT1, AEBP1, KCNT2, DAAM1, MAP1LC3B, USP45, IDS, MFSD6,
TRIM9, DCLK1, ZNF655, PHLDA1, ST13, LRFN1, KPNA1, SUSD1, SYT11, CLCN6, LIMK1, AACS, GNB5, PLEKHA2, ODAD4, PJA1, SOCS2, PDCD4, RBFOX2, MAST4, SLC35D2, TSPAN6, ACTG1, VEGFA, KLF7,
C6orf120, GLIS2, SRD5A1, UBE2Q1, SLC12A7, MATN2, AKT3, CARNMT1, SLCO3A1, USP27X, ZBTB46, LOC285835, 4833423E24RIK, OTUD4, MID1, ITSN2, SLC46A1, SRRM5, PCDHGC3, PCDHGA1, MTFR1L, SGPL1, L1CAM, RPL22, TPT1,
TBC1D3G, ZNF302, HNRNPC, ELAPOR1, SLC25A12, LDOC1, TXNDC17, CLIP1, DHCR7, ACACA, YPEL2, WNT8B, MLXIP, RPS6KA6, RGS1, LOC100507492, CLU, RIMS3, TUT7, MCM3AP-AS1, GPR4, TUSC3, PLEKHA3, QDPR, SGSM1,
MBNL2, ARFGEF1, SYT1, CYP2U1, CAND2, DHCR24, ZNF177, GPSM1, GNPDA2, MAP6, GKAP1, GPD1L, TSPAN8, DIPK1A, D17WSU92E, ZNF610, PPP3CC, CCDC32, LOC100293559, TMEM128, KCNJ2, TMEM151B, CCDC82, PALMD, HTR2B,
ABAT, PHYHIPL, CCNYL2, LYRM1, OFD1, DGKB, SERPINB9P1, ASTN2, MAP1LC3A, SUSD6, PYGM, PCSK6, BTG1, NUDT16, UBE3A, EIF3L, MTHFD2L, NSDHL, RAB2B, C17orf100, RPL13, TMEM254, AUH, MEG3, GAL3ST4,
PTENP1, HLTF, HIGD1A, TSPAN7, KLF12, HMGCS1, SNX7, SKP1, MYLK3, STMN4, CADPS, PRR5, ZDHHC4, CXCL2, MCPH1, AP2B1, HBZ, DUSP6, SLC35G2, ZNF827, LEFTY1, DDIT4L, PTAR1, LIPA, ZNF664,
LOC400464, TRIL, EHMT2, UNC93B1, TRAPPC14, HAPSTR1, BAALC, ZBTB37, VPS37A, GOLGA8A, FGF20, SLC23A2, CNST, LYPLAL1, CD47, HERPUD2, PCTP, ARID5B, GPM6B, SLC44A2, PAIP2, SCN2A, SH3KBP1, RAB8B, INPP1,
POLR3GL, ZNF211, PKIA, SH2B3, TOX3, THADA, SERINC3, COX10, FGF7P3, RRAGD, CDC42EP2, B3GALT2, TBC1D24, ABHD17B, KCNC4, EHD3, CACNA2D1, SMU1, DUOX2, LARP1, CERT1, TMCC1, PTEN, ANKDD1A, RSRP1,
ANKMY2, LCORL, SMIM8, GGPS1, OR2H1, NALF1, C1QL1, ELOVL6, GCSAML, LGALSL, HBP1, CYB5R1, RCN1, TRIM4, TM2D1, HIPK2, SMURF1, VPS26C, CLDN11, ZNFX1, PABPC1L, GIT2, NT5E, SERF2, OLMALINC,
TPPP, SYVN1, ELP1, NBR1, TMEM132A, PCDH10, MCAM, IGDCC4, RASSF3, GPI, FDFT1, CATSPERE, ANXA6, IQCH, ZNF528, GABARAPL3, PLCL1, UBFD1, SCG2, BAZ2A, BCAR1, PIK3AP1, MAGED2, BEX4, LCOR,
RFX5, YPEL5, KLHL28, STX12, USP9X, ZNF337, PELO, FAM171B, H2AC15, ZNF419, CALM3, CCDC169, RUFY3, APH1B, SPATS2, NAPB, CPEB1, A630033H20RIK, BTAF1, ALG13, EEF1A1P9, HK1, TMEM245, FKBP1A, PTPRG,
SH3YL1, ARRB1, DCAF5, PELI1, UBE2H, POM121L9P, SFXN1, C9ORF33, MAN1C1, KLHL41, RGS5, CLEC4C, GRHL1, LOC100652772, RHOQ, ZNF354A, PGM2L1, ZFYVE1, EMC7, RBM33, SHC2, GNAQ, RFTN1, ZBED5, SPRY4,
BACE1, IFNAR2, A730017C20RIK, POPDC1, PLEKHG6, PCDHGA4, GP2, RAB5A, FNDC5, SCG5, PCDHAC1, TAGLN3, KIF5A, NCOA4, ALDOB, COL6A5, MTURN, VPS13C, LRIG2, ASAH1, CHL1, FBXL14, GLS, ZNF286B, CROT,
ZNF423, LOC100505921, SLC17A5, PTPRR, NCAM2, GALNT1, TIAM1, TIGD7, GNAS, PRKCH, ADGRA2, CLIP3, GLCCI1, COMMD8, IL17D, PIK3IP1, NCOA7, PLPPR5, ZFTA, CD46, SAA3P, FLJ30901, VCL, CLSTN3, CHST11,
PPP1R15B, BMERB1, STEAP3, BORCS6, P4HA2, MXRA7, AMPD3, ATP2B3, SCD, LY6S-AS1, VSTM2A, CD59, EPOR, SMG7, TTLL7, CAMKK2, KDM3A, TCEA2, CCNI, ZFP28, SACK1G, ST7, NOL4L, PLSCR3, HHLA1,
BTC, GBP6, PPP3CB, ENSA, PLCB4, RPAIN, NOMO3, LOC338620, RNF112, SLC66A3, PGF, CCNDBP1, SNX12, AQP10, GCGR, TRO, TMEM69, DHX36, SERP2, RNF19A, ZNF804A, OPTN, LEPROT, SCD5, ZNF75A,
KCNC3, SPARC, STAT3, MAPK8IP1, TTC3, B3GNT1, RECK, GABRA1, TMEM130, ARHGEF2, PNMA8B, LINC00526, KDSR, ZNF12, PSAP, NRSN1, FSTL5, TRIM8, TNIK, RAB3C, LRTM2, TNRC6A, ABHD14B, SLC38A11, ACE,
CDKAL1, SLA, NSG1, ITGB5, ZNF785, CDC37L1, USP2, VEPH1, NELL1, ANKRD13D, AHCYL2, H4C8, MXD1, ABHD6, LSAMP, MAML3, CLNK, ATP2B2, TRAF7, CA4, PDE1C, SLC37A1, CADM1, NAA15, KLHDC8A,
TP63, RASSF4, SPATA7, MALAT1, TCF4, GSTM4, MYADM, RERG, CYLD, RAB31, LONRF1, ZDHHC2, PCMTD1, CRAT, TPRG1L, SPTBN1, FBXO10, ZYG11B, NFE2L1, SYN2, RPS6KA2, P2RY6, SCN3A, ACTN1, FAXDC2,
NPPB, KCTD21, GTF2A1, NCOA1, IP6K2, SNCA, RABGAP1L, LOC92482, PML, TACC2, SNHG14, ATPAF1, PRDM8, SLU7, PROK2, TMEFF2, TIMM17A, KLF14, LAPTM4A, ACSM2B, KCTD1, CFLAR, ABCA9, DYNLT3, CTRB1,
CCDC136, SERINC5, HS6ST2, CAPRIN1, ZNF641, RSF1, ARMCX3, TNRC6C, ATRNL1, DNAAF9, BOK, PFKM, WASHC2A, CPNE3, ZKSCAN1, MAGEE1, RTN4, MOAP1, BICD1, ZNF140, CEP112, SLC39A2, LANCL1, AKAP12, CPN2,
ZNF697, MIAT, RELA, TMEM47, CDC14B, RIMBP2, TDRP, CXCL1, TMEM51-AS1, LOC96610, TERF2IP, AUTS2, ITGA6, ABCD1, STX6, CHGB, MAP1B, KLHL7, CNEP1R1, KCND1, KLHL8, AOPEP, SERGEF, MEAK7, RNF145,
LOC643711, ZFAND5, THY1, TCFL5, CCNG1, ZNF77, SESN2, ABCB4, TMEM14A, SESN1, TMEM219, ALDH5A1, TTPAL, SESN3, BCL2, RAG1, LOC643749, TSPAN17, DCX, RET, GRB2, SEPTIN6, GARS1, H2BC4, DCTN2,
EIF4B, KLF9, AHSA2P, SLC41A2, SLC67A2, LOC100507039, PTPRN2, TRIM44, APP

Down-regulated or lower (765):
PSMD7, CRLF3, SAR1B, TRA2B, SHQ1, KPNA1, NCAPH, CDCA8, LUC7L, SRPK1, ATP1A4, IFT56, EAF2, ORC5, SEC62, RACGAP1, LOC100507455, ISY1, DUT, NDE1, PXN, HINT1, SRRM1, CLN8, RORB,
MIPEP, KNSTRN, CC2D2B, CSRP2, BIRC5, RAD54L, PRMT5, ARPC1B, MRTO4, FOXJ3, MELK, DPH6, SRSF2, SENP2, SCLY, POMP, RNF115, SPTSSA, ZFP12, MKI67, SUMF2, RSPH9, CENPF, HMGN2, FANCG,
MRPL57, POC5, BRCA1, SLC1A5, CCDC127, FBXL20, MED1, DSCC1, SEC11A, PAPPA, SMARCE1, SEPTIN11, ANAPC5, KIF2C, CCNB1, TRIM59, LOC728026, GGA1, CHPT1, KIF11, NSMCE4A, RAD51, RPS2P45, PSAT1, MLH1,
KNOP1, CYRIB, NBN, ENAH, SLBP, TTI2, H2-M11, PHB1, DAZAP1, STARD7, HEMK1, DHFR, PRPF4, ANAPC10, KITLG, TMEM125, PGGT1B, MTCH2, PRPS2, TMEM237, SPC25, COPS6, DNAJC5, MIMS1, LOC81691,
CNTLN, CXXC1, NASP, MICAL3, ASPM, RMDN3, BMP8A, CACYBP, FARSB, CHN1, SEMA5A, MCMBP, ACTA2, KIAA0319, IRX5, SNRPD1, BCL2L11, ZNF473, TBX19, TAF9B, SLC13A4, NTAN1, PSENEN, PABPN1, FSIP1,
EIF4G1, CDKN2C, ATG12, CEP128, LIMCH1, UNC13B, FAF2, MACF1, EN2, TBCA, MYO10, BRD7, GPRC5C, PKM, UBE2C, CDC6, CEP78, BUB3, DLEU2, SPTBN4, DIMT1, SAMHD1, IFI44, NUP62, RMI2,
HNRNPH3, KIF20A, LRRC59, CDC40, LMO4, MCM6, UHRF1, ACOX3, NCAPG2, DUS4L, TRIM7, AP3M2, PASK, MRPL46, RSRC1, HAUS6, RNPS1, NET1, TCTN1, SYPL1, CRK, ZNF71, CCND3, HELZ, MCM8,
UTY, ZNF101, PPIG, RFC1, CDCA2, FILIP1L, RILPL2, MYCBP, CNOT7, EEF2K, MRPL9, DPY30, SP1, TCP1, IPO9, LOC100130950, SERTAD4, ABCA11P, GPX8, TM9SF3, MCM3, PTK7, TPSB2, NUP85, TMPO,
EPHA3, LOC100505876, DCPS, UBE3B, C5orf15, RBM8A, CDT1, NR3C1, LOC100505877, LASP1NB, HNRNPU, ING5, MRPS27, VTCN1, CCNA2, NHSL1, GNPNAT1, CC2D1A, ZC3H18, GNG11, GGA3, LNPK, GINS1, PSME3IP1, SCLT1,
BCL2L13, FMR1, JKAMP, CEP162, FAM204A, HAT1, AMMECR1, GID8, MEX3D, LZIC, C19orf73, 9430020K01RIK, NCAPH2, DDX23, POP4, KIF20B, CCT5, WDR4, CCDC3, GMPPB, CIP2A, CD6, SPAG5, STK4, PPP2R5E,
LOC727787, LIFR-AS1, TRAF2, LRP11, KLHDC10, HDAC8, EXOSC8, PTS, CCND1, PTPRK, RAD1, OIP5, UBE2K, KIF14, KCNT2, SOAT1, RPA2, H2AX, ALK, PYHIN1, CISD2, PCLAF, EIF5, MTF2, EMC4,
MRPS16, LOX, CASC3, PCNA, NME7, KIF23, MTMR1, KNL1, LOC100287081, LOC401321, NUDT21, ARNT, DEPDC1, SACK1D, FANCA, LOC286052, PCDH7, TBC1D31, SPATA6, LOC100506994, ZBTB35, DONSON, MCM5, ATXN7, MAP3K20,
YEATS4, YBEY, POLQ, TICRR, MED28, GTF2E2, SAXO6, TMEM255A, SAFB2, PRPS1, TOP2A, PDK4, LOC100505540, HNRNPAB, SLC25A32, A4GNT, FAM107B, ULK4, DCAF16, NAA15, LOC130074, UMPS, ASTE1, E2F7, FLJ44790,
OTULIN, TMEM209, LOC100288198, ERBB2, PHF19, SYNCRIP, RRM2, H2-M10.4, CEP55, TENT4B, BAIAP2-DT, KNTC1, ITSN1, ECHDC1, TIMELESS, CPSF4, UBAP2, SVIP, CBX5, PA2G4, EBLN2, DNAI4, CKAP2L, ABHD16B, GEMIN2,
VRK1, PPM1H, UBR7, HELLS, MARCHF6, PPIH, VRK2, SDHAF2, GNG7, LSM5, AK2, NSD2, A930017M01RIK, CIT, CEACAM3, E2F2, RANBP1, DPY19L2P2, ENSA, RBMS2, EIPR1, ACLY, LOC26010, CNOT6, POLA2,
FLJ37786, DHRS13, KPNB1, MCM4, RPL34-DT, CDR2, ELAC1, LOC440434, SUN2, RALA, LARS1, XRCC4, DERA, BTBD7, BTNL8, PMM2, TMEM160, SMARCD2, ARRB1, SLC66A3, C20orf202, ENPP3, ARL10, ZNF503, MGME1,
VMN2R71, FLJ36116, THOC6, ABL1, DDX6, CDV3, BAALC, SMAD2, CAMK1G, ERBIN, CREB3L2, CDCA3, DPAGT1, ACER3, LRRC34, LTAP1, GPALPP1, TSR2, GLO1, STARD13-AS, TPGS2, PSMB3, RBPJ, EI24, NFKBIB,
NFIB, C2CD3, SLC3A2, PNMA1, TCF19, GPN3, SSU72, CHAC2, SBDSP1, NTAQ1, H2AZ2, EXOSC9, HRES1, RHNO1, NDUFA9, TYMS, MCM7, TAF5, MAPK1IP1L, THRAP3, CAMK2D, RCC1L, RUVBL1, MITD1, SSRP1,
LPCAT3, POLD3, HSDL2, CKAP5, SNX17, FCF1, PIAS2, PHF10, CDYL, H4C3, GP2, TRPM3, FEN1, MRPL11, WDR5, RBM12, CENPN, MFHAS1, RPL15, LOC730101, PARP2, H3P6, COQ2, SLC6A15, BLTP2,
AEN, ENOSF1, GMNN, NCBP3, SSR1, GTSE1, JDP2, JADE1, RRP15, DNMT1, LOC730631, HJURP, MORC4, HNRNPD, MID1, RNF126, SDHC, TREML4, SH3BGRL2, CCDC97, MPHOSPH9, AGR2, PDE5A, DNAJC14, PMEPA1,
CDC45, POLR1G, ICMT, LOC100507773, FOXM1, GJC1, CENPU, UBE2E1, PHF21B, CTPS1, ID1, STK17A, PPP2R2B, SLC25A26, MND1, PSMD4, PSMC3IP, CENPL, C17orf78, RFC5, EIF2B3, WDR33, CARD8, ALDH9A1, CTCF,
RBMX, HPS4, EARS2, RTCB, CRNDE, IVNS1ABP, SHMT2, CEP152, DDX19A, RBM17, GAS2L3, CHAMP1, FOSL2, TPX2, SLC71A3P, PPIE, TOR3A, FIGNL1, DNAAF10, CCDC59, ANKS3, DDX42, TMEM220, CHMP3, GPR107,
PTTG3P, ARG2, NR2F1-AS1, MAIP1, DIAPH3, ARFGAP2, HNRNPDL, ARIH2, BRIP1, SNHG4, C8orf48, ARHGEF7, GPSM2, KIAA1958, SUV39H1, EPS15L1, PSMA8, NUCKS1, TPD52, RFC4, COG4, PPCDC, ABLIM1, FKBP5, CCR9,
EML4, GGH, RHEBL1, LRRTM1, UQCC1, NUP93, MKKS, TIMM50, PTBP3, AZIN1, RAD51C, ILKAP, PEDS1-UBE2V1, RMI1, EIF1, KIF4A, NDC1, PIGX, TAGAP, MAT2B, ALG5, ARL4A, CRACR2B, FTSJ3, CNPPD1,
TK1, DNAJC9, GCAT, SLC7A1, RTN4IP1, DCAF7, KAT7, MYBL2, USP37, OARD1, IFT57, MSH3, CDC25A, MT1H, TEX19, SLC22A7, HMBS, ADNP, MAGOH, CCNB2, IWS1, MESP1, LMNB2, CAP1, IPO8,
GSTCD, DCAF4L2, DTL, PBDC1, DHX8, MRPS10, NEMP1, ZWINT, SLC22A5, GNAS-AS1, LRP4, POLE2, ERI1, CNOT11, AURKA, GARIN5B, TRMT5, LOC100510009, ENY2, SETD2, ODC1, MCM2, LOC646903, LITAF, HIKESHI,
TBX21, HOXC6, ANGEL2, SFR1, SRSF7, PRPF38A, MTFR2, HSPA9, LOC100507580, DSC3, KCNC1, SLC39A14, SMC1A, CDCA7, ERG, ATXN1L, MFAP3, RPF1, C4orf46, FAIM, GINS3, MCCC1, LOC284939, GAPT, SMURF2,
LRRC37A, SCGB2B24, SUZ12, FGD2, SMIM7, COMMD4, USP46, MBTPS1, ZBTB44, SF3A1, TWNK, MSL3, THYN1, PTDSS1, CLPTM1L, FPR3, KIF15, TYW1, EZH2, TUSC7, ELOVL5, ENDOD1, GBP2, STRBP, TIPIN,
FBXO11, TOP1, H1-5, UBN1, LIMS1, ARHGEF12, TMX4, CHAF1A, MESD, MAML1, LMNB1, PSMD12, SEPHS1, SGO1, PSMD11, ELAC2, TAF10, PAXBP1-AS1, NUP205, TMBIM4, PBK, RFC2, MAPKAP1, LIG3, ZNF367,
E2F8, RUNX1T1, OGG1, RAB22A, ELP6, HMGXB4, LIG1, VDAC3, PRKG1, GPRC5A, DDI2, GINS2, PSMC3, OR2W3, ARHGAP19, CHCHD3, CRYZL1, ZGRF1, MARCKS, NFATC3, HNRNPA2B1, ARPC2, ZNF35, UNG, PPP2R2A,
CDCA7L, ADPRH, TDP1, PRIM1, HIF1AN, SZRD1, CENPA, POLR2D, AZI2, CENPS, SKA2, PRR11, FBXO43, HMGN1, RER1
